# S-Adenosylmethionine Leads Genomewide Alterations GSE71070 1

Organism: Homo sapiens
Source: Enrichr library RNAseq Automatic GEO Signatures Human
Set type: genes differentially expressed between conditions of a GEO RNA-seq study

Up-regulated or higher (250):
ACOX2, ACTR5, ADAMTS1, ADAMTS14, AGTR1, AK1, AL135787.1, ANPEP, AP003419.11, APLN, ARHGAP22, ARHGDIB, ARMC6, ATAD3B, ATF5, ATOX1, ATP6V0A4, BARX2, BCL2A1, BCS1L, BOP1, BRAT1, C11orf68, C3, CCDC86,
CCN3, CD68, CD83, CDC20, CDC25A, CDCA5, CDR2L, CHKA, CLU, CPSF6, CPVL, CRADD, CSF3, CSRP1, CTRL, CXCL1, CXCL5, CXCL6, CXCL8, CYB5R2, DAW1, DBNDD2, DCLK1, DGKI, DHRS9,
DHX37, DMBT1, DNAJA1, DNER, DRG1, DUSP7, DUSP9, ECE2, ECM1, EFHD2, EGLN3, EHD1, ENTR1, EPOP, ESM1, EVA1C, FEN1, FGFR1, FKBP4, FOSL1, FOXM1, FSCN1, FTL, FXN, FZD8,
G0S2, GABRP, GAL, GALK1, GAS2L1, GEMIN4, GEMIN6, GFPT2, GPAT3, GPR141, GPR4, GRB14, GRWD1, GSTM3, HCLS1, HHLA1, HMOX2, HSPA1A, HSPA1B, HSPA2, HSPA8, ID3, IFI30, IGFBP3, IL13RA2,
IL1B, IL1R2, IL37, IMPDH1, ING5, IRAK1, ISG15, ITPK1, JMJD6, KIAA1755, KLHL21, KRT34, KRT6A, KRT6B, KRT75, KRTAP2-3, KRTAP3-1, LAMB3, LCN2, LOC102724594, LPCAT1, LRFN1, MAGEA6, MAP3K14, MAP6D1,
MAP7D3, MARCHF4, MLKL, MLST8, MMP3, MMP9, MON1A, MPDU1, MPP3, MSX1, MTARC1, MUC13, MYB, NABP2, NBL1, NBPF8, NCKAP1L, NELFCD, NHERF1, NKD2, NOP16, NRGN, NSMF, NUP188, NXPH4,
ODC1, OR51B5, OSGIN1, OTUB2, PCOLCE2, PFAS, PGAM5, PHLDA2, PI3, PKP1, PLD6, PLPP4, PLPPR5, PMP22, PNP, POP1, PPBP, PPIF, PRPS1, PRR13, PRR5, PTDSS1, PUSL1, QDPR, RAB42,
RCN3, RELT, RHOB, RITA1, RPF2, RPL13AP20, RPLP0P2, RPP25, RRM2, RUSC1, S100A9, S1PR1, SAC3D1, SACK1D, SAFB, SAFB2, SAPCD2, SCARA3, SDC1, SDF2L1, SECTM1, SEMA3G, SEMA7A, SERPINB7, SERPINE1,
SF1, SFN, SIX2, SKA3, SLAMF9, SLC10A3, SLC19A1, SLC25A12, SLC25A19, SLC25A22, SLC25A4, SLC44A3-AS1, SLC5A6, SLC6A8, SLC7A6, SMTN, SMUG1, SPHK1, SRRT, SRSF2, ST7, SVEP1, TBC1D1, TCF19, TFDP1,
TFPI2, TGFBI, TIMCC, TLN2, TMEM158, TMEM201, TMEM38A, TOMM40, TRIM47, TRMT61A, TRMU, TSEN54, TSLIG3A, TTYH2, TYRO3, UBE2D4, UBE2S, VIM, WDR62, WDR77, WNT10B, WRAP53, ZBED2, ZDHHC14, ZIC2

Down-regulated or lower (250):
SYTL2, CNTNAP3, CAMK1D, MSMP, ANK2, HOXB3, PTPRH, KRCC1, SMIM14, NRP1, GYG2, SMARCA1, TVP23C-CDRT4, AMOTL2, SPDEF, ARHGEF6, SSBP2, GADD45B, FZD4, SAMD12, DYRK1B, CTHRC1, TRIM2, SCN9A, LTBP2,
BHLHE41, SHISA3, GRPEL2, MED12, P3H2, MEGF6, SLC38A2, PDCD4, TMPRSS4, GDF15, HBP1, SLFN5, ALDH3A1, ITGB4, INHBE, NUPR1, DENND3, TMEM128, NALCN, SYNE3, INAVA, TTC9, COL5A2, PCDH1, PRSS2,
GABARAPL1, TGFB2, ADD3, INHBB, LRATD2, SEMA3A, SMAD6, PIK3IP1, MIA2, KLHL24, PACSIN1, GRIP1, CGNL1, TENM4, TRIOBP, CLMN, ADGRF1, HCAR1, LZTFL1, LEPR, ZNF248, MAML2, INPP4B, MARCHF1, AMIGO2,
RAB15, RDH10, SLC6A9, MTHFD2, ZNF558, SSPN, STAT2, LCA5, LIMCH1, ZNF548, ZMYND8, ETV1, NCOA7, TRIB2, ERRFI1, OR2A7, ITGB6, NBEA, ACE2, PNRC1, SLITRK6, ZFAND5, SNTB1, NUAK1, ARPIN,
PGM5, PLEKHG1, TINAGL1, GATAD1, NTN4, BBS9, TNFSF18, GABRB3, ITGA3, PRR5L, PARD3B, TRANK1, NEBL, PLCH2, SMAD1, PLPP6, LRATD1, TNFRSF21, CLIC4, SPRY1, TMEM139, TOM1L1, LTB, IL33, ABCA5,
SNURF, KDM5B, SLC2A10, YPEL2, OAS2, FAM107B, H2AC6, KIF21B, RAI14, SASH1, COL8A1, TMEM67, FGF21, DDIT4, JDP2, ZNF277, CEBPG, NPNT, WWC3, PPL, CES2, LGALS8, ATP9A, STC2, IKZF2,
IRF2BPL, TCP11L2, PIM1, SOX4, STK32A, NOTCH3, SPTB, PHACTR3, FAM131B, LDB3, HPGD, GBP2, TAX1BP1, TNS3, CELSR3, IFT140, CEP126, ERBB3, ANO1, MUC5B, PLCD1, TP63, DHX40, ATOSA, VWDE,
ABI3BP, SATB1, EPS8L1, TSPAN2, USP54, CALCOCO1, CLIP2, NNMT, RAPGEF3, APOL6, CEACAM5, SBK1, CLDN1, BCAT1, HIVEP3, C22orf46P, IFIT2, ACTG2, CCNG2, ZNF33B, IGFBP5, CEMIP, TJP3, HS6ST2, AGRN,
NTN1, IL20RB, FST, TMEM45B, SLC2A12, GPC6, NET1, AJUBA, GTPBP2, CELSR2, PDE5A, SLC7A11, TP53INP1, ZNF204P, AC009950.1, B3GALNT1, SPTSSB, CD55, JPH2, CYP1B1, NYNRIN, ZC3H6, SNED1, CHST6, APOBEC3G,
BMP3, THSD4, CCN2, CHMP1B, LXN, RGP1, H6PD, ABCC3, ANKRD1, NAALADL2, NWD1, NEDD9, CCDC191, GAS6, S100P, PBX1, DIP2C, SLC24A1, ITGB3, FAM167A, CDKN2B, CTDSP2, PRKG1, NIBAN1, MTHFR

Study: GSE71070
